# PELO

Organism: Homo sapiens
Source: CM4AI KOLF21J CRISPRi Gene Perturbation Atlas, Harmonizome

Up-regulated genes (301):
AADACL4, ABCB7, ABCG8, ACP7, ADAMTSL2, ADAP2, ADGRA1, AGAP3, ALDH8A1, ALOXE3, ALPK3, AREG, ARGLU1, ARHGEF38, ARL14EPL, ART3, ASB5, ASB9, ATP13A4, ATP5MC2, AVPR1A, B3GAT1, BATF3, BDKRB1, BEST1,
C11orf87, C16orf54, C17orf113, C19orf67, C2orf92, CABP7, CACNA1F, CACNG2, CACNG3, CALHM2, CALML5, CARNS1, CASP4, CATIP, CATSPER3, CBLN3, CCDC107, CCDC9B, CCN5, CD226, CD53, CD79B, CD9, CDKN2AIP, CDKN2B,
CDR2L, CELF3, CER1, CERKL, CFAP44, CLCNKA, CLDN34, CMPK2, COG4, COL20A1, CORO1B, CPLANE2, CRB1, CRIPTO, CROT, CRYAA, CRYBB2, CSAG3, CSRNP1, CTXND2, CXCL1, CXCR5, CXorf65, CYLC1, DGKK,
DNAH1, DNAH14, DNAJB2, ECM1, ELOVL3, EN1, EOMES, EPHA10, EPHA2, EPX, ERAP1, ESYT3, ETV4, F11, FAM228A, FAM241A, FAM3D, FAM9A, FANCC, FBXO40, FBXO47, FEM1A, FGF7, FILIP1, FPR1,
FRMD8, FUT6, GABPA, GCNA, GDAP1L1, GHRH, GJA1, GJA10, GNG5B, GOLGA6A, GOLGA6B, GPR160, GPR75, GRAPL, GRIN2B, GRM2, GTSF1, GYPE, H1-10, H2BC13, HAL, HAS1, HEATR9, HEY1, HSD11B1,
HSD17B12, IFIT2, IFITM10, IHO1, IL11RA, IL16, IL22RA1, IL32, IL6ST, IMPG1, KANSL1, KCND3, KCNS1, KLHL10, KLHL35, KRT78, LBX2, LDHC, LGALS4, LGR5, LIPT2, LMOD2, LOC124903317, LOC124904542, LOC124906010,
LRP1, LRRC15, LY6H, LYG2, MAF, MBLAC1, MOGAT3, MRC1, MS4A1, MSANTD1, MYBPHL, MYCBPAP, MYEOV, NEUROD1, NEUROG3, NFATC3, NFILZ, NLRC4, NPIPA9, NUS1, NXF2B, NXPE2, ODAD4, OOSP1, OOSP4A,
OR14A16, OR2A1, OR2AT4, OR2L2, OR52A1, OR52E4, OSBPL7, P4HTM, PADI4, PAEP, PANO1, PAPPA2, PATZ1, PAX2, PCDHA3, PCDHGA12, PDSS2, PEAK3, PGPEP1L, PITX2, PIWIL3, PLA2G4E, PLGLB1, PNMA6F, POMK,
POTEF, POU3F3, PPEF2, PPIC, PRDM12, PRM1, PRR5, PRRT4, PRTG, PTGS1, PTH, PTPN7, PTPRC, QDPR, RAG1, RGS8, RILPL2, RNASE9, RNF224, RNF39, RSPO1, RSPRY1, RTL5, SAG, SELPLG,
SERPINA11, SERPINI2, SGCE, SH3TC1, SIDT1, SLC28A1, SLC4A1, SLC5A1, SLC67A1, SLC6A19, SLITRK1, SMG7, SNTN, SNX10, SP5, SPATA31G1, SPATA31H1, SPDYE8, SPINK6, SPMIP3, SPNS3, SPRR2A, SPTBN5, STARD6, STING1,
STRC, SYNPO2L, TAFA3, TAL2, TAS2R19, TCEAL9, TCERG1L, TEKTIP1, TENT5D, TEX26, TFCP2L1, TGM1, THOC6, THSD1, TIMM29, TMEM158, TMEM176B, TMEM45B, TMPRSS4, TMPRSS5, TNFRSF9, TNK1, TNR, TPH1, TSLP,
TSPO, TTC14, TTC24, TTC36, UBE2W, UMOD, VWA3B, VWA7, WDR5, WDR82, WIF1, ZAR1L, ZBP1, ZBTB2, ZC3H11B, ZEB2, ZFP57, ZGLP1, ZNF22, ZNF396, ZNF583, ZNF721, ZNHIT1, ZPBP, ZSCAN5B,
ZYX
